Gene set: BRD-K12184916_NVP-BEZ235_A549_24_h_3.33_um
Species: Homo sapiens
Database: Harmonizome dataset LINCS L1000 CMAP Signatures of Differentially Expressed Genes for Small Molecules
Set type: small molecule perturbation
Association: gene-small molecule associations by differential expression of gene following small molecule perturbation
Measurement: gene expression by L1000 assay

Increased expression (109):
RPL36, SQOR, PAPSS2, H2AC6, COMP, PABPC4, ORAI3, TRIM8, MXI1, SNHG32, IFITM1, HTATIP2, 1060P11.3, BIK, MGAT4B, SPON2, VAT1, NPC2, CIRBP, EGFR, CUTA, AMDHD2, SPATA20, P2RX4, H2AC25,
NOP53, TSPAN31, STX1A, CCNG2, RRAGD, SOX4, QPCT, CTSA, SLC16A6, BTG1, FOXN3, CDKN1C, LGALS3, LGALS8, MET, EIF3E, CCNB1IP1, AHNAK2, RELB, HLA-E, ABCG1, TSC22D3, RGS10, BEX1, SPAG9,
MAFF, ZNF277, TPP1, ASAH1, SOD2, NEU1, GATAD1, RNF144A, MYOF, ELOVL4, STK10, EIF3F, PGLS, NT5E, SLC67A1, GAB2, DUSP4, VCAN, HSD17B11, GALC, PGGHG, GPX4, LTA4H, EIF4B, GRN,
CXCL8, CAMLG, LTBP3, IMPDH2, WASF3, RHOF, KLF6, PDP1, IRS2, COL18A1, ETHE1, GSE1, VDAC1, PAWR, IGBP1, DOCK9, HLA-DPA1, FOSB, HOOK2, OPTN, SAT1, LETMD1, NPC1, TRIB2, DUSP6,
VPS41, CSNK2A2, MTMR11, CD55, SERPINE1, ANXA4, GPR137B, MGLL, HBP1

Decreased expression (177):
ANP32E AQP3 ASF1B ASPM ATAD2 AURKA AURKB BARD1 BIRC5 BLM BRCA1 BTG3 BUB1 BUB1B CCNA2 CCND3 CCNF CDC20 CDC25A CDC45 CDC6 CDC7 CDCA3 CDCA8 CDK1
CDK2 CDKN3 CENPA CENPF CENPN CENPU CEP55 CHAF1A CHEK2 CHORDC1 CKS1B COL1A2 COL4A5 CSRP2 CXCL14 DEPDC1 DHFR DLGAP5 DSCC1 DTL E2F8 ECM1 ECT2 EMP2 ESPL1
EXO1 EZH2 FABP1 FANCI FBXO5 FEN1 FIRRM FOXM1 GGH GINS1 GINS2 GMNN GNAS GPM6B GPX2 GRWD1 GTSE1 H2AX HAT1 HJURP HMGB2 HMGCS1 HMMR IGFBP2 IGL
KIF11 KIF14 KIF15 KIF18B KIF20A KIF23 KIF4A KIFC1 KPNA2 LIG1 LMNB1 LMO4 LPAR1 LTF LUM MAD2L1 MAL MCAM MCM10 MCM3 MCM4 MCM5 MCM6 MELK MKI67
MYBL2 MYCBP NCAPD3 NCAPG NCAPG2 NCAPH NDC80 NEIL3 NEK2 NEMP1 NIF3L1 NUDT1 NUP107 NUSAP1 OIP5 ORC6 PBK PCLAF PHGDH PLA2G2A PLAC8 PLK1 PLK4 POLA2 POLQ
POLR3K PRC1 PRPS1 PTGDS PTTG1 RAB5IF RACGAP1 RAD51 RAD51AP1 RAD54B RAD54L RFC3 RFC4 RPA3 RRM2 S100A8 SDC2 SDF2L1 SHCBP1 SKP2 SMC2 SMC4 SNRNP25 SNRPA1 SPAG5
SPC25 STIL SUV39H1 TACC3 TCL1A TIMELESS TK1 TMEM97 TMPO TOP2A TOPBP1 TPX2 TRIP13 TROAP TSPAN13 TTK TUBG1 TXNDC9 TYMS UBE2C UBE2S USP1 VRK1 XBP1 YKT6
ZWILCH ZWINT
